Organism: Mus musculus
Source: Enrichr library Disease Perturbations from GEO
Set type: genes differentially expressed in disease samples or models against controls
Resource: http://www.ncbi.nlm.nih.gov/geo/

Up-regulated or higher (327):
9630010G10Rik, Aard, Ackr3, Actr2, Actr3, Akr1a1, Anp32b, Anxa1, Anxa2, Anxa5, Apod, Apoe, Arf4, Armcx2, Arpc2, Asah1, Atp5if1, Atp6ap1, Atp6ap2, Atp6v0c, Atp6v1f, Atxn10, B2m, Basp1, Bex3,
Bgn, Brk1, Btg1, C1qb, Cadm1, Cald1, Calm2, Calu, Capza1, Cbx3, Ccl8, Ccnd2, Ccnl1, Cct5, Cct7, Cd24a, Cd302, Cd81, Cdc50b, Cdh11, Cetn3, Cfdp1, Cfl1, Cks1b, Clk1,
Cltc, Clu, Cnn2, Col1a1, Col1a2, Col2a1, Col4a1, Col4a5, Col5a2, Col6a1, Copb2, Cox6a1, Crip1, Crtap, Csrp2, Cstb, Ctnnb1, Ctsk, Ctsl, Ctss, Cttn, Cyp1b1, Ddost, Ddx17, Dek,
Dlk1, Dnaja1, Dnm3os, Dstn, Dynll1, Dynlt1a, Eef1a1, Eef2, Efemp1, Eid1, Eif3i, Eif3k, Elovl5, Emp3, Enc1, Eno1, Eno1b, Fau, Fkbp9, Fnbp1l, Fscn1, Fstl1, Fzd1, Gabarap, Gdi2,
Gm10268, Gm10269, Gm10335, Gm10709, Gm12191, GM19558, Gm19579, GM20253, Gm2710, Gm5526, Gm6788, Gng10, Gpr50, Gpx1, Gpx8, Grn, Gsta4, H2-Aa, H2-D1, H2-Eb1, H2ac23, H2az1, H3f3b, H3f5, Hdac1,
Hexb, Hmgb1, Hmgn1, Hmgn2-ps1, Hmgn3, Hnrnpa0, Hnrnpa2b1, Hnrnpk, Hnrnpu, Hnrnpul1, Hsp90aa1, Hsp90ab1, Hsp90b1, Hspa5, Id2, Ifitm3, Igf1, Igfbp4, Itm2b, Itm2c, Lamp1, Lamp2, Lamtor1, Lgmn, LOC100044627,
LOC100503055, LOC100504949, LOC630855, Ltbp3, Luc7l3, Lum, Maged1, Marcks, Mdk, Mettl9, Mgp, Mif, Mir100hg, Mki67, Mmp2, Morf4l1, Morf4l2, Mrfap1, Myl6, Naca, Ndfip1, Nedd4, Nono, Npc2, Npm1,
Nptn, Nsmf, Ntn1, Id3, P4hb, Pabpc1, Pcbp1, Pcna, Pcolce, Pdia3, Pgrmc1, Phlda1, Plagl1, Plp2, Plpp3, Pls3, Pltp, Postn, Ppia, Ppib, Ppic, Ppp2r1a, Prdx1, Prdx4, Ptn,
Pmp22, Rack1, Ran, Rap1b, Rasl11b, Rbbp7, Rbm7, Rcn2, Rgs2, Rhoa, Rhob, Rpl10, Rpl12, Rpl13, Rpl13a, Rpl14, Rpl15, Rpl18, Rpl18a, Rpl21, Rpl22, Rpl22l1, Rpl23, Rpl23a, Rpl26,
Rpl27, Rpl27a, Rpl31-ps12, Rpl32, Rpl34, Rpl35, Rpl35a, Rpl37a, Rpl37rt, Rpl38, Rpl4, Rpl41, Rpl5, Rpl6, Rpl7, Rpl7a, Rpl8, Rplp1, Rplp2, Rpn1, Rpn2, Rps10, Rps11, Rps12, Rps13,
Rps14, Rps15, Rps15a, Rps16-ps2, Rps17, Rps18-ps6, Rps19, Rps20, Rps21, Rps24, Rps27a, Rps29, Rps3, Rps3a1, Rps4x, Rps5, Rps6, Rps8, Rps9, Rpsa, Rybp, Sacs, Scpep1, Sdc4, Selenom,
Selenop, Sem1, Serpinb6a, Serping1, Serpinh1, Set, Sh3bgrl, Shisa5, Sln, Snap47, Snrpd2, Snrpe, Snx17, Sparc, Sptan1, Sptssa, Srsf5, Ssrp1, Stt3a, Sulf1, Taf9-ps, Tapbp, Tbc1d8b, Tceal9, Tenm3,
Tmem176a, Tmem176b, Tmem263, Tmsb10, Tmsb4x, Tnc, Tnfrsf19, Tpm4, Trps1, Tsc22d1, Tubb5, Twist1, Txn1, Tyrobp, Uba2, Uba52, Use1, Vamp8, Vim, Vkorc1, Wdr6, Wnt5a, Xist, Ywhaq, Ywhaz,
Zfp36l1, Zfp36l2

Down-regulated or lower (273):
Atp5po, Coxfa4, Ndufa9, Smim26, Ndufv1, Mup7, Cpe, Pdlim3, Ndufs8, Atp5f1a, Ndufa2, Ubac1, Eef1a2, Apobec2, Ugp2, Asb11, Mef2c, Gpi1, Gstp1, Ndufb3, Acadl, Cyp2e1, G0s2, Ndufa7, Cytl1,
Mylpf, Pfkm, Mb, Slc25a4, Atp1a2, Ndufc2, Pgk1, Plin4, Actn2, Atp5pf, Asb2, Ak1, Mgst3, Phkb, Glul, Cmya5, Mtln, Scn4b, Myl2, Tnni2, Ddit4l, Plaat3, Uqcrc1, Cs, Chad,
Gng5, Phka1, Fxyd1, Myom2, Eif1, Smr2, Atp5mf, Casq1, Fitm1, Cox4i1, Rplp0, Oaz1, Acot13, S100a9, Psmd6, Tpi1, Pfn2, Atp5me, Atp5pd, Eci1, Ndufb11, Suclg1, Ndufv2, Dnajc15, Ckmt2,
Ldha, Inmt, Fabp4, H1f2, Hk2, Tmem126a, Sucla2, Csrp3, Atp5f1b, Art3, Tnnt3, Park7, Ech1, Selenow, Agl, Cycs, Pvalb, Actn3, Fkbp3, Gsn, Uqcrh, Ndufa5, Hadhb, Rtn2, Acsl1,
Ndufb7, 1110002E22Rik, Macrod1, Gpx3, Atp5f1c, Unc45b, Hrc, 2310002L09Rik, Tuba4a, Nexn, Myh4, Dhrs7c, Myh1, Ndufa13, Aco2, Ndufb10, Ckm, Cd36, Ubc, Retreg1, Dpt, Immp1l, Ldb3, Etfb, Pygm,
Ca3, Gpx4, Gpt2, Cox6c, Ss18l2, Tnnc2, Acadm, Pkia, Actc1, Gm10221, Mreg, Ndufa8, Spp1, Tnnc1, Ndufab1, Trdn, Usp2, Mdh1, Slc2a4, Tnnt1, Tmem38a, Ndufa6, Atp5mj, Txlnb, Myot,
Stac3, Mpc2, Aamdc, Mrln, Ccng1, Cyc1, Atp2a1, Ndrg2, Ampd1, Sdhb, Atp5mc1, Ndufb9, Mlf1, Hadh, Tcap, Asb5, Thrsp, Twf2, Fh1, Trim54, Gyg1, Ndufs6, Etfa, Asb15, Rpl3l,
Cmbl, Cisd1, Ces1d, Mylk2, Hbb-b1, Cox6a2, Atp5f1d, Myl1, Sgk1, Hspb6, Rtn4, Pdk4, Vdac1, Cox6b1, Atp6v1g1, Mylk4, Sdhd, Ndufb2, Adss1, Ube2b, Acta1, Fhl1, Atp5f1e, Vdac2, Gm9790,
Scd1, 4833439L19Rik, Tmem109, Slc25a3, Mbnl1, Cox8b, Ndufa12, Cst3, Trim63, Gpam, Atp5mc3, Ube2d1, Psmb7, Sh3bgr, Cfl2, Chac1, Ndufb8, Carnmt1, Cox5b, Ryr1, Mrpl42, Chchd2, Chchd1, Sar1b, Acadvl,
Uqcrq, Lpin1, Ndufa3, Adipoq, Mybpc1, Smpx, Ucp1, Ndufc1, Hjv, Ppp1r3c, Cdc34, Ndufs7, Uqcrfs1, Tpm1, Tacc2, Ybx3, Ndufs2, Tmem182, Uqcr10, Chchd10, Ndufs1, 2310040G24Rik, Tpm2, Cox7a2, Pgm2,
Dbi, Cox5a, Pam16, Vdac3, Ankrd23, Idh3g, Hspb7, Myoz2, Fth1, Myom1, Hba-a2, Aldoa, Atp5mk, Hacd1, Mybpc2, Cidea, Tmod4, Drap1, Synm, Pkm, Got1, Ndufb6, Ppa1

Set: Synovial sarcoma C0039101 mouse GSE6461 sample 22
Study: GSE6461
